Gene set: SLC25A15
Species: Homo sapiens
Database: Harmonizome dataset LINCS L1000 CMAP CRISPR Knockout Consensus Signatures
Description: solute carrier family 25 (mitochondrial carrier; ornithine transporter) member 15. This gene is a member of the mitochondrial carrier family. The encoded protein transports ornithine across the inner mitochondrial membrane from the cytosol to the mitochondrial matrix. The protein is an essential component of the urea cycle, and functions in ammonium detoxification and biosynthesis of the amino acid arginine. Mutations in this gene result in hyperornithinemia-hyperammonemia-homocitrullinuria (HHH) syndrome. There is a pseudogene of this locus on the Y chromosome.[provided by RefSeq, May 2009] (NCBI Entrez Gene Database, 10166)
Link: https://ncbi.nlm.nih.gov/gene/10166
Set type: gene perturbation
Association: gene-gene associations by differential expression of gene A following perturbation of gene B
Measurement: gene expression by L1000 assay

Increased expression (250):
RPS4Y1, EIF1AY, AZGP1, CXCL14, TMEM158, EIF5A, KDM5D, DNAJA3, FABP7, SERPINA1, GNAS, IFI6, LSM5, ZBTB20, TGFBI, HOPX, WASHC4, CX3CR1, AGT, F3, GUCY1A1, XPO7, CHP1, PCP4, QPCT,
PRUNE2, SAMD4A, ARHGAP6, PRR7, NPY1R, SERPINF1, TUBB2B, VCL, F12, SLC25A15, DCT, DDX3Y, SPARC, TNC, CXCL9, TYRP1, IGF1, GBP1, SELL, DENND5A, PRDX2, ALOX5, ASPN, SORD, LUM,
GOLGA8H, CCL19, LGALS3BP, CCND2, CD36, A2M, SPON2, CDO1, NME3, TIMP1, CHFR, GPM6B, GSPT2, KCNJ16, PLAAT3, MME, GAL, IFI27, RELB, SLC7A5, APOB, APOH, RBPMS, ADI1, UROD,
TNFAIP6, IL32, CDH1, SLC24A3, CPS1, PYGB, ABHD6, UGT2B28, PRDX4, EMP3, LY75, ALB, IGFBP1, KANK1, NANOG, TIMP4, TFPI, GSTT1, MAOB, KLK3, IGFBP5, ZSCAN18, SLC6A8, OLFM4, PDLIM2,
CEACAM5, HLA-DQA1, CRYAB, AHSG, MAOA, FGF13, COCH, FGB, CTSK, MAN1C1, SIDT2, STK26, LEF1, CYP1A2, LIN28A, OAS1, ZNF589, ABAT, APOA2, SH3BGRL, CCNB1, CASP10, CD300A, MMP7, CRABP1,
TNFRSF10B, FN1, SEMA5A, NAV2, BCHE, ISG15, IDO1, ITIH5, ITIH2, ICAM2, P2RY14, COL3A1, NEBL, R3HDM4, CD320, CYBB, TBX3, CDKN1B, LXN, ABHD2, NID1, LTF, RSAD2, PDE8B, IL17RB,
CSF2RB, MKNK2, APLNR, ITGA7, SORBS1, MT1M, GTF2H2B, RIPOR2, GNG11, RASGRP2, RAMP1, ID4, HHEX, IRF7, KMO, MAF, SCRG1, RUBCNL, FHL1, HSPB8, PLN, SLC25A37, TMEM176A, PHC1, HMG20B,
SCUBE2, LMO3, PMEL, SP110, PLOD2, SPINK2, MGRN1, DPYSL3, GMPR, MCUB, NFAT5, ADRA2A, FGA, ANKS1B, USP9Y, AMD1, NOTCH2NLA, FKBP10, TBL1X, P2RY13, CROCCP2, EEF1A2, NES, RCAN1, SH3BGRL3,
ZBTB16, CLEC7A, SLC15A2, ZIC1, KLK2, SARAF, CSGALNACT1, SDF4, S100A10, KCND3, CHPT1, TPST2, LMNB1, PHLDA2, MT3, FGL2, PDZK1IP1, MS4A6A, CELF2, MAP7, ADGRG6, ACOT9, TCF7, MYL4, COL6A2,
PIPOX, PGGHG, PDIA3, DHDDS, CPVL, MAN2A1, SAMSN1, PFN1, PLEKHA5, SELENOP, ACTC1, DNASE1L3, ZNF512B, SPP2, CCL4, DHFR, FGL1, ATG3, FRZB, TMEM176B, TLCD3A, HSD17B2, FSTL1, UCHL3, CTSE

Decreased expression (250):
SNAP25, SLPI, XIC, SYT1, PEG10, MUC16, MECOM, BCAT1, FRS2, ALDH1A3, MEIS1, B3GNT2, SNAPC1, MNAT1, S100A2, CCN2, CSTA, TPM4, GRAMD2B, UPK1B, RAB11FIP1, PLCB1, EYA2, TNNT1, PTGS2,
PTGES, NDRG1, MMP10, H2AZ2, GUCY2C, SIX1, MED6, AKR1C3, STMN2, PRR4, LOX, MUC5B, ENC1, YEATS4, DST, CLIC5, PODXL, ZNF331, ABHD4, NFKBIE, SMC1A, PKP2, GATA6, BCAR3, FOXD1,
AUTS2, SLC26A2, ENPP2, DCAF10, RIMBP2, ZMAT3, CHGB, ELF3, ACTA2, NCALD, TPM2, CRABP2, CDH11, DEFB1, IL1A, DSP, TFRC, YIPF5, FZD6, MYRF, STATH, NAV3, TCF21, MEF2A, CRISP3,
ERAP2, IRX5, LCN2, SGCE, NR4A2, SPATS2, IGFBP2, CXCL1, H1-2, MEIS2, CLDN10, MUC4, DEPTOR, WIF1, MYOF, IL1R1, PPP1R15A, EFEMP1, SLIT2, GRWD1, TMEM14A, MYO1B, TBC1D2, TMOD3, CSNK1A1,
PLIN3, LAMP3, ARHGEF3, P2RY2, F2RL1, SERTAD2, SLIT1, TWSG1, SOX17, OLR1, IDI1, TRAM1, CHST1, HOXC6, ELL2, ASAP2, CHGA, ASRGL1, NFYA, TMPRSS4, CRIPT, ALDH18A1, GALNT12, ATP9A, H2BC9,
LTBP2, EXOC5, PIR, CALB1, NHERF1, CHMP1B, MTX2, FOXC1, SPRR3, MAL, ELANE, S100A9, ALPP, MAP3K9, PALLD, CNTN1, H2BC5, CCDC6, SCGB1A1, ABI2, COG7, HIP1, SMAD6, OLFM1, SST,
TPBG, CTNNA1, GABPA, GLO1, LAPTM4B, NQO1, BICC1, EIF4A3, PDZD2, SS18, CDCA4, LMAN1, RGCC, PEX2, CITED2, UGCG, PDP1, AKAP12, SEMA3B, BTG3, SUPV3L1, C3orf52, CDS1, PLS1, HSPA9,
SERPINB2, CELSR1, FUT8, RAB1A, DBP, GABPB1, SGMS1, ATP6V1C1, PPP1R13B, FBXO11, LIMA1, AZIN1, AZU1, VLDLR, TUSC3, CYCS, DKK1, RGS4, SLC1A3, PRB1, NREP, PRB4, CAV2, DHRS3, THBS1,
SPON1, SOCS5, NUBPL, HSPA2, SLC38A6, TAF9B, PPM1A, IDH3A, IKZF5, SRGN, PGK1, EPAS1, INHBA, PRPF4, RGS1, SCEL, ARL3, WLS, ST6GALNAC2, ZSCAN31, SERPINB3, CHEK1, SLC39A9, SCP2, CARMIL1,
PTBP3, FBXW7, ATRN, B3GALNT1, BAMBI, GPHN, FGD6, SCARB2, SERPINB8, AMDHD2, C14orf132, CPD, SIRT3, KRT13, LAMP5, ALDH3A1, DCK, HOXB7, SYBU, ALDH3B2, GOLT1B, MED22, ANKRD12, DNAJC6, MCOLN1
